Organism: Homo sapiens
Source: Harmonizome dataset LINCS L1000 CMAP Signatures of Differentially Expressed Genes for Small Molecules
Set type: small molecule perturbation
Association: gene-small molecule associations by differential expression of gene following small molecule perturbation
Measurement: gene expression by L1000 assay

Increased expression (68):
- CCN2 (cellular communication network factor 2)
- KDM5A (lysine demethylase 5A)
- RGS1 (regulator of G protein signaling 1)
- PHLDA1 (pleckstrin homology like domain family A member 1)
- ID1 (inhibitor of DNA binding 1)
- G0S2 (G0/G1 switch 2)
- NR4A1 (nuclear receptor subfamily 4 group A member 1)
- RHOQ (ras homolog family member Q)
- JUNB (JunB proto-oncogene, AP-1 transcription factor subunit)
- SGK1 (serum/glucocorticoid regulated kinase 1)
- HEBP2 (heme binding protein 2)
- RHBDF1 (rhomboid 5 homolog 1)
- ZNF185 (zinc finger protein 185 with LIM domain)
- MYC (MYC proto-oncogene, bHLH transcription factor)
- TRIB1 (tribbles pseudokinase 1)
- FABP4 (fatty acid binding protein 4)
- IER3 (immediate early response 3)
- DEPP1 (DEPP autophagy regulator 1)
- KLHL24 (kelch like family member 24)
- HBEGF (heparin binding EGF like growth factor)
- NPC1 (NPC intracellular cholesterol transporter 1)
- SHB (SH2 domain containing adaptor protein B)
- CD55 (CD55 molecule (Cromer blood group))
- ATF3 (activating transcription factor 3)
- ADM (adrenomedullin)
- SIK1 (salt inducible kinase 1)
- RGCC (regulator of cell cycle)
- EPHA2 (EPH receptor A2)
- MAFF (MAF bZIP transcription factor F)
- CD9 (CD9 molecule)
- TFPI2 (tissue factor pathway inhibitor 2)
- F2RL1 (F2R like trypsin receptor 1)
- EMP1 (epithelial membrane protein 1)
- SINHCAF (SIN3-HDAC complex associated factor)
- ABCC1 (ATP binding cassette subfamily C member 1 (ABCC1 blood group))
- DUSP6 (dual specificity phosphatase 6)
- ITGA5 (integrin subunit alpha 5)
- ADGRG6 (adhesion G protein-coupled receptor G6)
- VTCN1 (V-set domain containing T cell activation inhibitor 1)
- TUSC3 (tumor suppressor candidate 3)
- EGR1 (early growth response 1)
- SMAGP (small cell adhesion glycoprotein)
- GABRP (gamma-aminobutyric acid type A receptor subunit pi)
- TACSTD2 (tumor associated calcium signal transducer 2)
- FOSL1 (FOS like 1, AP-1 transcription factor subunit)
- AKAP9 (A-kinase anchoring protein 9)
- RPL39L (ribosomal protein L39 like)
- KLF2 (KLF transcription factor 2)
- DUSP1 (dual specificity phosphatase 1)
- ASNS (asparagine synthetase (glutamine-hydrolyzing))
- AREG (amphiregulin)
- CEACAM6 (CEA cell adhesion molecule 6)
- BTG1 (BTG anti-proliferation factor 1)
- CCN1 (cellular communication network factor 1)
- ZFP36 (ZFP36 zinc finger CCCH-type)
- CRABP2 (cellular retinoic acid binding protein 2)
- CHIC2 (cysteine rich hydrophobic domain 2)
- NRIP1 (nuclear receptor interacting protein 1)
- SERPINE1 (serpin family E member 1)
- PLAT (plasminogen activator, tissue type)
- AMOTL2 (angiomotin like 2)
- IER2 (immediate early response 2)
- IDO1 (indoleamine 2,3-dioxygenase 1)
- CHAC1 (ChaC glutathione specific gamma-glutamylcyclotransferase 1)
- HES1 (hes family bHLH transcription factor 1)
- NR4A2 (nuclear receptor subfamily 4 group A member 2)
- FHL2 (four and a half LIM domains 2)
- PROM1 (prominin 1)

Decreased expression (28):
1060P11.3 C6orf62 CCNF CLU DHCR24 FASTKD5 FBXO9 GJA1 HMGCS1 HMGN3 HP HSPA1A IGKV1-5 IGKV4-1 LAPTM4B LSM5 MCAM RPL27A RPL38 RPS11 SELENOP SKP2 SLIRP SLPI SORD
TDO2 TUBA4A TXLNA

Gene set: BRD-K08316444_-666_HEPG2_6.0_h_0.63_um
